Genes Down-Regulated In Friedreich Ataxia iPSCs Expression Vs MR90C2P27 Cell Line GSE22651
Mus musculus, Enrichr library HDSigDB Mouse 2021

Study: GSE22651
Set type: gene signatures collected for Huntington's disease research
Resource: https://www.hdinhd.org/

Genes (1713):
Ubr5, Tspyl1, Tead1, Nfx1, Ubiad1, Tsc1, Psmc3, Gnl3, Gle1, Pjvk, Coa5, Zranb2, Nsd3, Fbh1, Slc33a1, Dstyk, Ube4a, Lamb1, Lemd3, Arfgef3, Rnf149, Arl5a, Slc7a1, Ubac2, Csmd2,
Actr8, Pkib, Aire, Vhl, Chd6, Nek2, Rab2a, Ect2, Blmh, Bak1, Pi4ka, Yrdc, Hells, Psph, Ephx3, Uckl1, Kcnip3, Rab1a, Hcfc1r1, Nt5dc1, Cttn, Ralgapa1, Dnajb12, Hebp2, Gnai3,
Emc2, Txnl1, Plaa, Appbp2, Bik, Ilf3, Acta1, Fam199x, Slc35d3, Txndc15, Pdp1, Atp2c1, Actrt3, Tdp2, Pim2, Zbtb2, Marveld3, Ubxn8, Derl2, Bloc1s5, Ier3ip1, Lin28b, Vcpkmt, Igsf1, Slc43a1,
Phf23, Krt74, Cops2, Ptpn11, Tox3, Snurf, Mrpl19, Adgrg2, Magi1, Ppp1r12a, Taf1d, Pbk, Acbd7, Birc6, Mrps35, Srp9, Slc25a10, Ufm1, Trim61, Klhdc2, Smpdl3b, Atf7ip, Nlk, Smarca5, Nucks1,
Tm6sf1, Slc38a6, Iqcc, Taf1b, Nudcd2, Akap12, Cpsf3, Fancb, Hk2, Cthrc1, Fam120a, Ugp2, Gon4l, Ppp2r2c, Ikzf5, Socs4, Arsb, Pnrc2, Rps15a, Eef1akmt2, Zscan25, Cwc22rt1, Aebp2, Fahd1, Snap23,
Smg7, Arl6ip4, Ube2w, Tmem150a, Dbr1, Mcmbp, Abracl, Tmem125, Gtf3c2, Btg3, Prrc1, Aldh6a1, Hpf1, Sdc2, Frg1, Eps15, Dctn4, Nvl, Inpp5f, Syncrip, Mlkl, Armc1, Dlg1, Ugdh, Kbtbd8,
Atxn10, Acyp1, Cand1, Usp1, Fam111a, Lpcat1, Ift57, Bbs7, Agtpbp1, Mfn1, Dnmt3b, Ctdspl2, Kdsr, Epcam, Med21, Stag1, Hnrnph2, Armc8, Tmem165, Arrdc3, Rnf138rt1, Vps41, G3bp1, Med29, Sbds,
Tfap2c, Inpp5e, Rab6a, Slc25a19, Btbd7, Usp8, Abhd12b, Dclre1c, Nxt2, Ift122, Prkci, Tead3, Slc1a5, Socs5, Eif3m, Pdha2, Rbm7, Tex11, Tmem68, Pqbp1, Ice2, Nol8, Myh14, Zc2hc1c, Snrk,
Rps6, Srcap, Rbbp4, Riok1, Txnrd2, Ensa, Atp6v0b, Abcc4, Cobl, Dnajb6, Eif3c, Strn, Clip1, Atp2b1, Tob2, Ube2j2, Rabepk, Atp6v1c1, Ppp1cc, Diaph3, Glod4, Acadm, Krt9, Bmp7, Polr3b,
Uqcrb, Pgrmc2, Ndufaf6, Id4, Rpl23, Atg3, Mybl2, Srrd, Mael, Gpatch4, Kifbp, Bmp2k, Tra2b, Haus6, Pus3, Ninl, Gatb, Naa30, Ormdl1, Cul1, Uba6, Pgap2, Edf1, Selenos, Alg13,
Rbm10, Isca1, Rap1b, Lefty2, Ets1, Dedd2, Itga6, Trpc4ap, Vps13a, Ppp5c, Clock, Mtf2, Uba3, Alg5, Nfkbib, Herpud1, Cars2, Tcea1, Txndc9, Slbp, Nmi, Prkcz, Csrp1, Btn2a2, Ywhag,
Tada2a, Gopc, Caprin1, St7l, Nudt10, Slc38a9, Gclc, Pcsk9, Bms1, Insyn1, Hspbap1, Agrp, Ctsf, Utp18, Fkbp11, Papola, Gabbr1, Nomo1, Becn1, Bnip3l, Zgrf1, Fam8a1, Fam98a, Slc4a5, Slc41a3,
Ccdc90b, Uevld, Ric8b, Mthfd2, Emc6, Wdcp, Actr3b, Enpp1, Dennd11, Rab35, Rpl13, Ctrl, Ss18l1, Blvrb, Zswim1, Rbm28, Yaf2, Ythdc1, Hrk, Glb1l3, Dcaf6, Capza1, Psrc1, Nop2, Psip1,
Mrpl30, Vasp, Casp6, Brwd1, Marveld2, Homer1, Rilpl1, Atf4, Qsox2, Etaa1, Rplp1rt, Atg5, Utp3, Tmem38b, Cat, Osgin2, Ap1b1, Gtsf1, Rnf126, Pprc1, Bzw1, Ccdc186, Ttc27, Jakmip1, Rabggtb,
Prpf18, Dctn6, Rbbp5, Rpl5, Armcx1, Fli1, Nudt21, Gas7, Kif6, Tbx21, Zfp36l1, Nmt1, Tpcn2, Adra2a, Selenop, Nfatc3, Mideas, Fbxo11, Psap, Sirt5, Galnt2, Rnf141, Eri1, Lrrc14, Slx1b,
Gtf3c6, Lims1, Ikbkb, Smim12, Ttc16, Ipo5, Plpp3, Slc72a1, Pknox1, Srsf1, Lactb2, Mettl6, Spopl, Znrf2, Tubd1, Stk33, Hmgb1, Insr, Vps26a, Cd46, Thap1, Sacs, Pcdhb2, Lsm6, Cstf2t,
Katnbl1, Zscan29, Rpf1, Tmed1, Hpdl, Pcna, Qrich1, Rpl21, Chchd7, Hmgxb3, Gkap1, Aass, Tpd52l2, Zbtb3, Mapkapk2, Rprml, Map4k5, Nscme3l, Pdcd10, Gsk3a, Anapc1, Stil, Nme2, Msto1, Hccs,
Prkd3, Dr1, Ass1, Ppp4r2, Fos, Kpna2, Slc38a4, Rpl35rt, Sorcs3, Cspp1, Gcsh, Nudt15, Trnt1, Tfdp2, Vwde, Pigx, Tox4, Pah, Zbtb8os, Uba5, Pcdha3, Usp32, Iqcb1, Echdc1, Cnot1,
Ccnh, Appl1, Adra2b, Poc1b, Trmt10c, Dmap1, C2cd5, Stom, Hus1b, Aggf1, Qdpr, Odr4, Fut1, Sumo1, Obi1, Rfc1, Sirpa, Mrpl38, Smn1, Fanci, Rgs10, Mis18a, Ppp1r21, Dcun1d3, Ints13,
Ppp6r3, Nup54, Tsen34, Pcbp2, Bola2, Ddx46, Cd200, Tmem263, Ergic2, Dph6, Cldn14, Mcm8, Polr3f, Trmt6, Naa25, Ppcs, Slc38a2, Prkaa1, Smad5, Sptssb, Zwint, Tmem9b, Rfx1, Mrpl32, Mtres1,
Pard6b, Tma16, Ankrd40, Mapkapk5, Edrf1, Ephx4, Asap3, Safb, Ewsr1, Atf1, Maneal, Skida1, Dnttip2, Bccip, Polr2k, Kbtbd7, Dock11, Nr2c1, Zc3h8, Esco2, Ap1ar, Ppm1d, Atp11c, Zbtb44, Tnfsf14,
Psmc6, Pcdhb19, Ccnb1, Slc27a3, Evi5, Hace1, Ddx19a, Prps2, Smc3, Tmed2, Pcdhb13, Crcp, Haus2, Tbce, Gmnn, Nars2, Mrps12, Uba2, Septin7, Pla2g12a, Nipa2, Cnmd, Ddx3y, Pwwp2a, Drd2,
Cog5, Gabrg2, Nanog, Ppm1b, Mrpl48, Dclre1a, Ddx19b, Apoo, Shmt1, Rabgap1l, Anxa3, Gpbp1, Serp1, Tmod3, Mrps16, Nuf2, Rpl7, Bckdhb, Cldn9, Fastkd5, Abcb10, Sec24b, Pigw, Mrrf, Ntmt1,
Slc8b1, Map3k10, Cyp1a2, Gid4, Strap, Skil, Xpo4, Senp6, Syap1, Ncbp2, Herpud2, Adamts4, Ggh, Tmem47, Sipa1l1, Usp28, Tmub2, Paxip1, Mnat1, Usp18, Sass6, Naa50, Dexi, Syt3, Srsf3,
Gnai1, Srpk1, Htr1d, Utp20, Arid2, Rnf4, Mtfr2, H2ac4, Ece2, Aldh1b1, Cpsf6, Asb1, Ankrd35, Tsen15, Tubb4b, Slk, Med22, Gtpbp6, Timm8b, Hspb8, Trim36, Arl6ip5, Edem3, Tnni3, Brpf3,
Fbxw5, Cct3, Tceal9, Dyrk1a, Slc12a8, Lpp, Ints14, Cbl, Arhgef16, Rrn3, Nadk2, Mthfs, Sugp2, Cdan1, Ccn2, Psmb8, Timm22, Lrrc40, Mzt1, Mrpl16, Actr5, Suds3, Commd5, Wdr89, Ppp1r8,
Pafah1b2, Cd164, Cyb5r1, Rida, Cables1, Sdhd, Rbm34, Ptp4a2, Cep57l1, Scai, Clic4, Naa16, Bcor, Fus, Atg4c, Rbfox1, Gtpbp8, F11r, Nip7, Papolb, Srek1, Nudcd1, Il10, Flvcr1, Mtrf1,
Eci1, Rab33b, Vti1b, Ate1, Arl6, Myrfl, Fbxo5, Rsrc2, Rab11fip1, Tacstd2, Gng10, Sall3, Tmem41b, Set, Golt1b, Nup107, Mars2, Izumo2, Taf4b, Srsf11, Tial1, Dld, Sec11c, Hmgn2, Hif1a,
Usp44, Med23, Lrp11, Capn7, Scyl3, Rad54l, Gtf2h1, Sec16b, Me2, Apoh, Chka, Fgfr1op2, Gpx8, Rrp8, Rhoc, Cxcl3, Tab2, Atp13a1, Pxdn, Dbndd1, Camkv, Pex13, Tmeff1, Zw10, Hhex,
Ppp3ca, Slc35a3, Chac2, Tmem267, Mnmip1, Depdc1b, Cryge, Zdhhc2, Necab1, Rgmb, Papss1, Hesx1, Ap1g1, Ltn1, Clspn, Sec24a, Med7, Acsl1, Mapk1, Prrc2c, Rtel1, Mall, Tprkb, Osbpl11, Septin2,
Cop1, Hnrnpc, Dtwd1, Psmd10, Psmd11, Ppia, Snw1, Bcas2, Lrp8, Jpt1, Wdr11, Fat4, Tcp1, Dnm1l, Rrp36, Mreg, Dicer1, Syt15, Zwilch, Trmt11, Htr2a, Rsf1, Rdh11, Hmgn3, Exoc8,
Eed, Mars1, Dnaaf2, Jazf1, Hdhd2, Gsr, Mrpl1, F2rl1, Abcd3, Ythdf3, Mettl23, Zfand1, Cand2, Net1, Taf9, Gykl1, Golga4, Cideb, Tatdn1, Dedd, Wars2, Prdx1, Fra10ac1, Slain1, Hnrnpll,
Ldhb, Arfgef1, Mex3c, Gprc5b, Phospho2, Rgn, Afmid, Sltm, Sumo3, Ptch1, Mia2, Adar, Tsn, Gcn1, Abcb7, Gabarapl2, Llph, Dhx37, Phf14, Pmaip1, Terf1, Cpeb3, Vma12, Klf10, Lhx4,
Tspan13, Ctns, Nudt9, Coq3, Dkk3, Itgb5, Etnk1, Paip1, Polr2j, Abca12, Gtf2a2, Cd55, Zdhhc23, Parn, Ikbip, Kcns3, Rab39b, Ltv1, Tspan2, Unc13b, Psma3, Cry1, Rtn3, Washc4, Trappc10,
Faim, Uso1, Arpc5, Mrm2, Dek, Rnf114, Gtpbp3, Mcl1, Lrat, Iqgap1, Rev1, Tubb2b, Zdhhc13, Bub3, Pes1, Slc7a3, Lyrm7, Tbl1xr1, Rbpj, Fkbp4, Gpbp1l1, Tpp2, Zdhhc5, B4galt6, Lrif1,
Ncoa3, Rcan3, Rbm12, Eif1b, Pcdhb7, Kiz, Ascc3, Rpp14, Abcc5, Nck2, Fbxo21, Ints2, Dppa2, Senp8, Gna13, Ppp2r2b, Dnajc28, Fndc3a, Elovl6, Sp4, Fam53c, Osgep, Eif4e, Lmtk2, Ube2ql1,
Nup62, Ammecr1l, Cpne1, Slc9a6, Ss18, Ccdc18, Ints1, Jdp2, Dars2, Sacm1l, Psmc5, Eif2s1, Eif2b5, Cep57, Bub1b, Zhx2, Sgk3, Sfxn4, Fancd2, Smad2, Bid, Otx2, Acaa2, Klhl2, Prdm4,
Hnrnph3, Mocs1, Abhd17b, Nrn1l, Chml, Tusc3, Dchs1, Luzp1, Dusp11, Sncaip, Oma1, Prepl, Cog3, Rnf44, Arl5b, Rxrb, Vcan, Arhgap22, Ip6k1, Gstm7, Gtpbp4, Stpg4, Ttc32, Lefty1, Kif21a,
Map7d3, Ccdc88a, Hnrnpdl, Snrpe, Csde1, Minpp1, Rbm14, Sptlc1, Slc25a17, Pde4dip, Dact3, Ipo8, Smu1, Map2k3, Abce1, Stambp, Ankfy1, Chchd2l2, Plag1, Dnajc17, Twf1, Hat1, Ddx20, Tafa4, Cbll1,
Rnf213, Lrch4, Eif4e2, Ramacl, Dnajc10, Aldh1l2, Fbxo30, Dmxl1, Mrs2, Scnn1g, Lin7c, Exosc9, Nop16, Dnajc18, Pmpcb, Drc8, Arhgef11, Rbm25, Recql, Elf3, Ccnd3, Ppp1r13b, Glyr1, Zc3h7a, Tmem70,
Psen1, Ulbp1, Taco1, Gpat2, Adi1, Aasdhppt, Itgbl1, Grhl3, Gpalpp1, Fkbp3, Serac1, Akap1, Wdr44, Selenot, Piwil2, Tuba4a, St7, Ripk3, Fastkd1, Rabgef1, Cdc16, Btbd1, Dmtf1, Vat1l, Ing5,
Wdr38, Wipf3, Ttc28, Tnc, Tmem8b, Acvr1, Thumpd3, Exd1, Rab21, Slc16a9, Abhd8, Nefh, Shld2, Chmp2b, Zfp42, Trappc6b, Foxo4, Sh3yl1, Ndufv3, Plpp2, Mllt10, Ercc6l, Anxa11, Ak6, Mlf1,
Bicra, Cdk6, Yipf4, Tex2, Cbx4, Traf5, Ash1l, Ank3, Pars2, Nus1, Sumo2, Ap5m1, Nat1, Tjp2, Cul3, Tmem161b, Gm5414, Vps4b, Fktn, Pgam5, Skap2, Tomm40, Zfp1, Mat2b, Smim8,
Prkx, Nap1l1, Mapk9, Resf1, Prkaa2, Rbpms2, Usp48, Gtf2h2, Mettl21a, Aldh5a1, Dohh, Paf1, Rhbdl3, Tmem156, Eif1ax, Tbc1d31, Msh2, Fgf12, Chaf1b, Ddx52, Ube2d1, Mphosph10, Rps27a, Fbxo38, Arpp19,
Dcp2, Gli1, Fdx1, Lgals8, Igf2bp1, Sntb1, Cdc50a, Mtmr10, Rap2c, Inhbe, Gskip, Slc1a2, Eola1, Dazl, Cpt1a, Prep, Cul4a, Pcgf6, Lrr1, Otud6b, Rcsd1, Csnk1g1, Cyren, Taf7, Ggct,
Twsg1, Tubb2a, Ppp1r15b, Muc4, Snapin, Epb41l4b, Atp1a2, Lamp2, Tsnax, Atm, Med1, Pnpla8, Dhfr, Khsrp, Togaram1, Plp1, Traf4, Dcaf13, Prr15l, Thrap3, Ibtk, Epgn, Tcerg1, Klhdc4, Pdpn,
Ptpn2, Ckap2, Uspl1, Ankrd10, Cenpe, Arl8b, Dbi, Cdk1, Rnpc3, Tspan33, Smad1, Pdha1, Nup50, Cnot8, Nipbl, Mtmr4, Rtca, Aplp2, Osgepl1, Ednrb, Pigk, Lsm5, Pkia, Tube1, Myo5a,
Gorab, Robo1, Bclaf3, Chpt1, Mtrr, Bmyc, Cbx3, Ccnc, Rrp15, Cacna2d3, Myo10, Uap1, Ccdc91, Cfap65, Celf1, Amz2, Osbpl8, Dido1, Sik3, Sfpq, Mplkipl1, Fam135a, Scrib, Gas1, Snrpd1,
Prom2, Mrpl42, Fchsd2, Bst2, Klf15, Cripto, Rbm39, Ccdc43, Actr3, Chchd4, Kif14, Dapp1, Bbc3, Fbxl12, Zxdc, Xpot, Parl, Nr1i2, Pias2, Ccp110, Satl1, Pfn3, Qtrt2, Spef2, Dlg5,
Slc2a6, Ran, Manbal, Cpsf2, Snx6, Yy1, Kcnq2, Egln3, Rab24, Gstm5, Epm2a, Rnf38, Krtcap3, Riox2, Igsf3, Cenpq, Itgb4, Cdk13, Ssr3, Ybx2, Zfp3, Per3, Tsc22d2, Acox1, Eml4,
Rangrf, Cdc5lrt1, Rbms2, Magohb, Cltc, Slc68a1, Ndufb10, Tmem67, Pard6a, Orc5, Nkap, Hspe1-rs1, Sp3, Sigirr, Rad51, Luc7l3, Sap30l, Timcc, Ints8, Slf1, Pspc1, Atp6v0e2, Dimt1, Hey2, Lpin2,
Fam174a, Lypla1, H2ac22, Slc12a2, Nsun2, Pde6d, Pon3, Aldh4a1, Cpap, Trmt1l, Acsm3, Gcc1, Dcaf12, Zzz3, Vps36, Fahd2a, Acad8, P2ry2, Trpm4, Tapt1, Atad1, Dcph1, Cast, Mrpl55, Vps35l,
Sox15, Cpm, Tsc22d1, Kbtbd6, Cdc42se2, Tmtc3, Mrpl3, Saxo6, Slc38a1, Slc44a4, Exosc3, Bcl11a, Ano7, Ccz1, Ahr, Asphd1, Lrpap1, Psma4, Lctl, Dync1li1, Abi1, Rif1, Cimap3, Gpkow, Anp32a,
Znhit3, Mdk, Pkn1, Jade1, Kcng3, Wdr74, Nipa1, Cox7a1, Cbr1, Ccng1, Ankrd33, Lrrc59, Hcfc1, Nop58, Cct7, Trappc13, Mis12, Wdr3, Tnfrsf8, Grb14, Emc10, U2af1, Htr6, Snn, St13,
Fastkd2, Phax, Ncbp1, Ppp2r3a, Prmt6, Arl4a, Vps37a, Mrpl10, Ppp1r16a, Hdac4, Pole3, Eef1b2, Mpped2, Pak1ip1, Arfip2, Ilk, Krt71, S100pbp, Eogt, Gpr19, Txlna, Mettl1, Wdhd1, Ak2, Fnbp1l,
Mir17hg, Clcn4, Prss8, Ncaph, Arl13b, Noc3l, Etf1, Usp10, Msl3, Ddx6, Hjv, Ankrd34b, Dut, Pcdhb18, Wdr4, Cplane1, Brca1, Bag5, Aktip, Cyrib, Morf4l1, Kif11, Phf3, Rbbp7, Lepr,
Bmp4, Prkdc, Lrrc34, Tceal8, Ccdc32, Ndufc2, Cycs, Ccnb1ip1, Rsl24d1, Snip1, Srsf10, Vsig1, Ngly1, Ralbp1, Agl, Scyl1, Ppp2ca, Ddx3x, Srek1ip1, Fabp5, Otogl, Gstm2, Slc30a5, Rnf7, Thbs2,
Dhx15, Gramd1a, Eif1ad, Bag4, Gne, Fth1, Ttc4, Hdhd3, Dynap, Snrpd2, Mrpl27, Pcdhb16, Cuta, Spata45, Adam10, Gtpbp10, Fat1, Usp12, C2cd2, Zcwpw1, Cers2, Yes1, Wtap, Scgb3a2, Bach2,
Emc9, Azin1, Trappc11, Ktn1, Chsy1, Cenph, Epb41l2, Wsb2, St6gal1, Atxn1, Dmac2l, Hacd4, Nmnat3, Il18, Stag2, Kyat3, Max, Eid3, Nup35, Eif4g2, Ptma, Man2b2, Ybx1, Dnajb14, Pds5a,
Hmgb2, Ube2g1, Vcf1, Yif1a, Reep3, Sgcb, Nmd3, Paip2, Klk1b3, Itgb1bp1, Ing3, Eif5, Elof1, Snf8, Tspan4, Pdf, Hpcal4, Vps50, Ptpn12, Hspa13, Slc25a2, Pcbp4, Cfdp1, Ndufaf3, Svopl,
Chp2, Rnf167, Cmpk1, Zfp69, Nek1, Tti2, Setdb2, Cmtm7, Eif3a, Lrrfip2, Sephs2, Caskin2, Exoc2, Mphosph6, Ints7, Mrps7, Gsdma2, Grin2b, Rfc5, Seh1l, Prps1l1, Epb41, Dnah5, Mpl, Cenpu,
Tle1, Nnt, Mak16, Hoxd13, Hspa4, Tada1, Itpa, Smg8, Rsu1, Neo1, Ppp2r3c, Spast, Perp, Mospd1, Cit, Ciao2a, Cemip2, Nop56, Rab22a, Ranbp2, Kcnk1, Rbm3, Dnai2, Nt5c2, Cirsr,
Pop4, Dna2, Kif1c, Cd68, Telo2, Ist1, Ctnnb1, Dtd2, Csnk1a1, Uchl1, Ice1, Ecpas, Pafah1b1, Zbtb11, Dhrs3, Smim7, Sry, Mest, Hikeshi, Srpk2, Atp11b, Tspan17, Rab8b, Ap1m2, Usp9y,
Prpf4b, Dpep3, Zfand6, Ube2g2, Mrpl47, Nup214, Phf5a, Smc4, Sack1f, Uri1, Atp6v0a4, Mybpc2, Coch, Mcts1, Mapk3, Pnpt1, Slc30a6, Synj1, Pms1, Nae1, Rpsa, Klhl7, Adh5, Zc3h15, Suco,
Arhgap21, Fastk, Serpini1, Sohlh2, Snora62, Pate2, Coprs, Adnp, Pphln1, Mtmr6, Usp9x, Rbm26, Tia1, Mettl18, Cd2ap, Cachd1, Dnajc2, Cdk5r1, Plcg1, Exosc10, Pfkm, Utp15, Sulf2, Brix1, Fgf2,
Plekha5, Tbc1d4, Cacybp, Clcn6, Pcdhb3, Thumpd1, Cerk, Plekha2, Esco1, Glrx5, Zfand2a, Larp4, Rock1, Casp2, Gins1, Vwa8, Larp1b, Marchf5, Rpia, Cnbp, Spag5, Utp23, Ptbp2, Sdhaf3, Ptprf,
Tnfsf11, Srsf6, Pigm, Hdgfl3, Mid1ip1, Katnal2, Ppp4r4, Ublcp1, Lrrc41, Memo1, R3hdm1, Zic3, Ttf2, Irf2bpl, Plch1, Ky, Ppan, Maff, Sar1a, Aff1, Riox1, Cnep1r1, Psmd13, Clec11a, Crem,
Fyttd1, Magea6, Ndufaf4, Ung, Pde6g, Grm2, Eapp, Fam72a, Prpsap2, Dhrs13, Daam1, Atmin, Nans, Carnmt1, Muc21, Shank2, Mad2l1, Tipin, Ifnlr1, Rad21, Spcs3, Cxcl5, Akap7, Tm9sf3, Pcdha2,
Tgs1, Lama5, Glt8d1, Cdkn1b, Usp25, Fbxo28, Aqp11, Dtl, Eaf1, Gnpnat1, Dcun1d4, Acot8, Mitf
